Organism: Mus musculus
Source: Enrichr library RNAseq Automatic GEO Signatures Mouse
Set type: genes differentially expressed between conditions of a GEO RNA-seq study

Up-regulated or higher (250):
1500011B03Rik 1700020L24Rik 3110053B16Rik 4930503B20Rik Abcb1a Acot1 Acox1 Acsl4 Actr1a Adgrf4 Adrb1 AIM1 Ak3 Akap12 Alpk2 Ankrd12 Anxa11 Anxa13 Arf2 Arfip2 Arpc5l Aspa B330016D10Rik Bcl2l1 Bcl2l15
Bend7 Birc2 Btn1a1 Cacna2d4 Cadps Card14 Ccdc120 Ccdc32 Ccdc85a Ccdc88c Ccl24 Ccl6 Ccn2 Ccr1 Cd163 Cd2ap Cd300lf Cd38 Cdc42ep3 Cdk2ap1rt Cdkn1c Cds2 Cep170b Cfh Chd7
Chil3 Chmp4c Chuk Churc1 Cirbp Clpx Cltb Cmbl Cp Cpeb2 Cplx1 Ctla2a Cyp26b1 Dazap2 Dctn2 Ddhd1 Dedd2 Depp1 Deptor Dlgap4 Dlk2 Dpep1 Dusp16 Dynlt1b Dynlt2a2
E130308A19Rik Edn1 Eepd1 Eif2s3y Etfbkmt Ezr F13a1 F5 Fam107b Fam171a1 Fam177a Fam204a Fbl-ps2 Fbxo33 Fbxw10 Fcna Fez2 Fkbp5 Glt1d1 Glul Gm10642 Gm13835 Gm13932 Gm15280 Gm15433
Gm16042 GM20678 Gm28437 Gm28438 Gm28661 Gm6565 Gm7334 Gm9761 Gnat1 Gpnmb Gprc5b Gtsf1 Guf1 Herc3 Hgsnat Higd2a Hoga1 Hoxb3 Hoxd8 Hoxd9 Ica1 Il20rb Ino80c Itga3 Klf2
Klf6 Klf9 Krt17 Lama5 Lcn2 Lias Lin7a Lin7c Lpl Lyve1 Mark1 Mbd1 Mcf2l Mcur1 Mertk Mgst1 Mia2 Mindy1 Mknk2 Mmp28 Mmp7 Mmp8 Ms4a8a mt-Nd1 Mtrnr2l7
Myo6 Ndrg2 Nr1d2 Nrg4 Ntn4 Ociad2 Optn Osbpl9 Oxr1 Pacsin3 Paip2b Pard6b Pcbd1 Pcolce2 Pdcd10 Pdha1 Per1 Phf7 Pithd1 Pkp2 Plekhs1 Plscr4 Pnpla2 Ppargc1a Ppp1r2
Ppp2r3c Prkn Prrt4 Psmb11 Psmd8 Ptbp2 Ptgds Ptpn22 Pttg1ip Qrfp Rab44 Rabgap1l Ralgps2 Ramac Rarb Rbm3 Resf1 Retnlg Rfk Rhob Sag Ror1 RP24-560O24.2 Rpl5 Rras2
Saa3 Scnn1a Sgms2 Sh3bgrl2 Shroom2 Gda Slc35b3 Slc35g1 Slc39a8 Slc40a1 Slc6a6 Spdya Stx3 Sult1a1 Suox Syap1 Tab3 Tbc1d2 Tcf24 Tef Tent5b Tfcp2l1 Tfdp2 Tjap1 Tmem161b
Tmem181b-ps Tmem234 Tmem62 Trim24 Tsc22d3 Ube2q2 Ubxn2a Uck1 Vmn1r-ps128 Vps11 Vsig4 Vtcn1 Vwf Wdr45 Whr1 Wipi1 Wnk4 Wnt7b Wwc1 Zan Zbtb16 Zfas1 Zfp708 Zfp809 Zfp987

Down-regulated or lower (250):
Anxa6 Adamts9 F9 Slc39a14 Nphp4 Apln Ptgfr Arap3 Gdf3 Ift122 Tspan9 Adamts4 Gpr162 Rbfox1 Alg8 Nfatc4 Zfp467 Inka1 Dchs1 Ncbp2 Loxl3 Kctd11 Gli1 Gnpda1 Mtss2
Spice1 Emilin1 Efhc1 Egr3 Has1 Atp6v0d2 Cyb5r1 Fn1 Zfp93 Snd1 Rap2b Stc1 Shox2 Arhgef25 Pdia4 Ank1 Ankrd37 Slc7a2 Lipg Stac2 Cep41 Nrp1 Dlg4 Pcyox1l Tmem260
Epop Serpinh1 Lsp1 Tram2 Maged2 Dennd2a Hsph1 Mlec Vegfa Slc16a3 Snai1 Hsp90b1 Rgcc Grem1 Gpr183 Adcy7 Nxph4 Bhlhe40 Eml1 Mef2c Igsf8 Cacng4 Tspyl5 Nab2 Crlf1
Emp2 Mov10 Cacna1f Col6a3 Spsb1 Enpp3 Twist1 Sh3d19 Chst7 Nckap1l Fbxl13 Tgfb1i1 Ero1a Plxna3 S1pr2 Il1rl1 Plac1 Rgl1 Ripk3 Lhfpl2 Col5a3 Lrig1 Adgra3 Il3ra Gpr153
Cxcl10 Josd2 Ptprn Sdc2 Mpp2 Sprr2k Psrc1 Bdh2 Myo7a Itgb5 Adam17 Tpbg Csf1 Mtcl1 Lama4 Slc35a1 Slc1a7 Ift81 Poglut1 Mmp9 Sertad4 Septin5 Wnt6 Plod3 Gdf11
Gzmc Nfkbie Hic1 Atp10a Pcdh1 Hexb Pdgfb Igsf10 Kif21b Capn6 Gm20431 Obsl1 Zranb3 Pakap Ephb3 Adprh Dnmt3a Mmp16 Vasn Bhlhe41 Bcl3 Fcrl2 Coxfa4l2 Ccdc102a Lif
Aldh1l2 Sh2d6 Flrt2 Cdh3 Zfta Gpr84 Nr4a2 Osr1 Dll4 Hivep3 Bcl6 Armc2 Aebp1 Slfn9 Arc Bend4 Abcb4 Xkr5 Kctd15 Rab11b-ps2 Creb3l1 Parp11 Sema4c Dpysl2 Apold1
Thbd Notch3 Rgma Cacng8 Map2 Zfp57 P4ha2 Slc9b2 Plxnd1 Pcdh12 BC005537 P4ha1 Cebpb Wnt10a Ccn4 Prnd Ppp1r3b Pdgfrb Inava Slc37a2 Kcnj2 Fam217b Ctsk Rmnd1 Kcne4
Fzd2 Pofut2 Rad51c Pde7a Spry1 Cdkn2c Tmem39a Tbl2 Chst1 2510009E07Rik Plekho2 Ssbp4 Pafah2 Hk2 Fosl2 Nagpa Pon3 Epha7 Rcn3 Ggcx Spry3 Dcakd Smo Kdelr3 Ptprq
Unc5c Bgn Fam221b Crabp2 Tnc Enpp1 Hexa Mogs F3 Acp5 Cd93 Ier5l Alg1 Tmem263 Gprin1 Grcc10 Katnal2 Galnt2 Tnfsf9 Col18a1 Casp1 Rgl3 Soat1 Kdm5b Bcl6b

Set: Microenvironment Tumorigenic Potential Malignant GSE110643 1
Study: GSE110643
